# GNG4

Organism: Homo sapiens
Source: Harmonizome dataset LINCS L1000 CMAP CRISPR Knockout Consensus Signatures
Set type: gene perturbation
Association: gene-gene associations by differential expression of gene A following perturbation of gene B
Measurement: gene expression by L1000 assay

guanine nucleotide binding protein (G protein), gamma 4.  (NCBI Entrez Gene Database, 2786)

Increased expression (250):
SCNN1A, DIPK1A, PCNA, EFNA1, SRPX, NEBL, POSTN, DDX10, RGS10, CLIC5, ABCG1, BPHL, SPARC, SERPINA5, TCTA, TNFSF10, DNAJC12, COG2, PACSIN2, NVL, CLDN8, PSMD10, TSPAN7, TDP2, RBM47,
GNAS, SPATS2L, HOPX, YME1L1, HAT1, HNMT, SLC39A8, ACAT1, CAB39, COBL, TIMP3, PODXL, CAMK2N1, PLCL1, PRNP, IFI44L, CCN2, SPON1, TMEM230, STAT1, TMEM176B, RGCC, IGF1, SLC1A1, IGF2BP3,
MTUS1, CDC42EP3, COLEC12, ITPRID2, SCEL, SFTPA2, SLC26A2, LPAR1, HSD11B2, CP, IFIT1, MOXD1, HAL, PMP2, CTSV, BAG3, SATB2, KLK6, TPD52, ASCL1, SELENOP, CX3CR1, LAMA4, ARL6IP5, GSTA4,
COL6A3, SERPINB9, CAPRIN1, RAMP1, SCG5, CST6, CTDSPL, SFTPB, C11orf71, RIN2, HIGD1A, EMX2, EMP1, OAS1, ACOX2, LIMCH1, PEG3, DDX11, TRIM14, MRPS16, PEX2, SORL1, KLF6, H1-0, GBP1,
BAALC, SCRG1, DMAC2L, DNAJA1, SDC4, FKBP10, LAPTM5, EDN1, PIGP, PLLP, SAT1, FAM3C, AZIN1, FERMT1, SPCS1, CPM, TSPAN1, SFTPC, GRWD1, AOC1, BAG2, ME2, PLIN3, PTGIS, ESD,
CLMN, CD14, FN1, AHCY, ST6GAL1, MYH10, IL17RB, DLD, ZNF281, ITM2C, CLDN10, DSTN, NAT1, CYB5R2, TOMM20, ACP5, GPX1, CD9, HPCAL1, GLTP, MALL, PLPBP, CXCL13, PHF11, MARCKS,
ELK3, TMEM255A, TDRD7, CHST15, IMPDH2, SMCO4, STX12, DYNC1I2, ANOS1, NPM3, OAS2, BZW1, CXCR4, IRF1, WWTR1, LAMP3, RAB25, GRK5, FCGR2A, IL10RB, DHFR, TJP2, PLAT, AQP4, CHMP5,
MYLK, RNASE6, ACTA2, IMPA2, DLEU1, PALLD, KCTD12, ASCC1, AKR7A3, MME, RFTN1, KCNS3, IFITM3, PTGDS, CRK, SPOCK2, FAM120A, CXCL3, RPS4Y1, SCGB1A1, NT5E, HMGA1, TNFAIP3, ZBTB35, MAN1C1,
SNHG32, DEGS1, OLR1, DNAJC15, RMI1, RPH3AL, UMOD, MREG, PLGRKT, SLC15A2, DCAF10, ARHGDIB, FABP7, H2AC6, AASDHPPT, HLTF, RCAN1, GIMAP6, COL3A1, EDEM1, RORA, ARHGEF3, SEMA4D, CRIPT, SUCLG2,
KHDRBS3, PJA2, LYRM4, CFAP20, NEK7, ALDH1A2, SDHD, CD99, SEPTIN10, EAF2, SSR3, CAPZB, THBS1, GRAMD1C, GINS1, LRIG1, ALDH3A2, VAMP5, CCR1, SMYD3, HACD1, RIDA, CD177, SLC2A5, PDE4B

Decreased expression (249):
DHRS2, NIBAN1, BLTP2, PROM1, TCN1, OLFM4, TGFBI, TOB1, REG1A, TFF1, PIN1, DUOX2, GSTM3, ID1, PDE10A, LYZ, FABP4, ASNS, UCP2, SLC25A13, G0S2, GOLGA8H, NUSAP1, TPBG, TESC,
DYRK3, TRIB3, SUPV3L1, GOLGA8A, S100A8, FUT8, ALCAM, AP1G2, NTS, ESYT1, ADIRF, HCRT, GPNMB, BEX1, FGFR3, DDX42, SLC7A5, CRISP3, BCAP31, SLC25A14, LSM5, AKAP8, IGFBP5, ZMYM2, LGR5,
GPX2, ADIPOQ, PTGER4, GABRE, FABP6, FOSB, PENK, TPD52L1, CD40, KLF2, NUPR1, LUC7L3, ATP2A3, TPSAB1, RPL10, PLXNA1, PLIN1, CIDEC, TMSB15A, MDFIC, REG3A, PFDN4, ARNT2, SPINK1, SOCS1,
PEG10, NPTX2, GALC, HMG20B, EOLA1, KRT8, NARF, TFF3, LRP8, BASP1, MMP3, VTCN1, PDLIM4, FKBP4, FHL1, TSPYL2, LOXL2, ACKR3, GNA11, EEF1A2, LDOC1, EOLA2, CEP15, EPHA2, DEFA5,
CHI3L1, HNRNPA1, ZNF217, SYNGR2, S100A11, CD36, SGK1, JCHAIN, DMBT1, CDK5RAP3, HMGN3, MMP1, MKNK2, CDKN2C, SPATA20, GRN, PLA1A, COCH, ITPR3, KIF20A, ATG14, SLC2A1, TM4SF4, STC1, YTHDF1,
FASN, KRT13, RAP2B, CEP57, HIC2, GLUD1, HACD2, REG1B, NNMT, TSPYL5, MIR22HG, CADM1, MGAM, RAB32, BICC1, PIP4K2C, SLC38A1, XPOT, TBX3, HMGCS1, SULT1C2, CROCCP2, DHX40, DGKZ, PLEKHM1,
PPIB, PTGS2, CDH2, JUNB, S100A9, RAB5B, IDS, OFD1, PFKFB3, PDE2A, ZDHHC13, ATP2B1, TENM3, TMEM248, CENPE, CLEC10A, STK38, PPP1R1A, NIT1, ADNP2, MBOAT2, HS3ST3A1, ABCC5, RHOB, ANXA3,
ATP11B, KDM3B, CTSE, CSTA, AMPD2, SIK1, AKR1C3, SPAG5, SEMA3C, CFD, PRRC2C, PSCA, CST7, SUCO, ABCF1, GRB7, TRIM29, DKK1, SRSF11, EIF3G, PRKCI, TRIM8, APOB, TRAPPC3, KIF23,
TLE5, SST, SPON2, KAT2B, APOLD1, STC2, CEACAM8, DDIT3, HERC2, TSPOAP1, PNISR, OGFRL1, DMTF1, PKIA, CDC34, PPARG, LXN, GARS1, DEFA6, SAFB2, SLC35D1, FLOT2, DDR2, CCDC92, NSMAF,
TAX1BP1, IFRD1, SELENBP1, CTDSP2, EXOC7, ZBTB20, CBX7, DYRK2, SLC19A2, FADS3, APPBP2, SLC6A8, STUB1, SNF8, GSTA1, P4HB, MUC5AC, ACKR1, TNFRSF25, RGS16, USP48, DEPTOR, PCOLCE2, GLA

Link: https://ncbi.nlm.nih.gov/gene/2786
